Organism: Homo sapiens
Source: Harmonizome dataset LINCS L1000 CMAP CRISPR Knockout Consensus Signatures
Set type: gene perturbation
Association: gene-gene associations by differential expression of gene A following perturbation of gene B
Measurement: gene expression by L1000 assay

Increased expression (249):
PCNA, SMC1A, OLFM4, TMT1A, HMGB2, RNPS1, SUB1, IGFBP5, PTCH1, SELENOP, TMSB15A, GOLM1, RGS5, PLBD1, CDO1, XIC, ABAT, CD320, SPINK1, SPRY1, PEG3, CPE, IQGAP2, FCGBP, JAM3,
CCND2, TYMS, ITM2A, MGP, PTPRN2, IPO5, CPVL, A2M, PBX1, ANP32E, GPC3, POLE2, HNRNPR, SPARCL1, CHST2, CDC20, DMD, NES, GNAS, KIF20A, DUOX2, ATP1A2, TSPAN7, ALB, NPY1R,
DPYD, PSD3, KLHL23, TFF1, ZBTB18, AMD1, FUCA1, CHN2, ZSCAN18, KIF15, SKP2, ADGRL3, IGF2BP3, ICMT, HAT1, F13A1, FABP1, ALDH1A2, HMGB1, PTPRD, RUFY3, ANXA3, HEPH, PRKCB, ITGA7,
PLSCR4, NPTX2, F3, SIRT3, APOLD1, BMP2, GAP43, LGALS4, DHFR, MCM2, TM4SF1, EFHD2, PNISR, MAN2A1, SLC26A3, SERPINA1, FAM169A, PRC1, S100P, HHEX, ALDH1A1, COL3A1, KIAA0232, ARHGAP19, RGL1,
ZNF423, HNRNPA2B1, CPQ, ARL6IP1, HNRNPA3, CDCA4, AGAP1, EIF1AX, MAGEA3, HACD3, PTP4A2, FBXO21, GPRC5B, BEX1, FEN1, SNTB2, CEP55, PSRC1, FBXO5, EFNB2, ELP1, IL17RB, MSN, NR3C2, GOLGA8A,
DLGAP5, CEACAM7, PNMA2, HSD17B2, NOVA1, KANK2, CCNA2, TBC1D9, POSTN, TSPAN8, CHRDL1, CRY1, PCK1, THYN1, ARHGAP29, KIF18B, FGFR3, MCM6, NAP1L2, SGPP1, APOB, PCP4, PLPP3, RBBP8, SETBP1,
YES1, NDC80, PAK1, NAP1L3, DUT, ITGA6, SNX1, SOX11, SEC14L1, ID4, GINS2, CXCL14, ENTPD1, TGOLN2, MEOX2, LBR, NIPSNAP2, SEPHS1, NUDT11, MCM5, FHL1, SOX9, SMC2, CAV1, HMMR,
CHD7, KCND3, SORBS1, HSD17B6, GBA1LP, KIF13B, RAD21, MSL2, RBM47, RBPMS, KIF1B, SLC16A1, SUV39H1, NAA40, PDE8B, ASTN1, ZNF329, MERTK, HEY2, DDHD2, MCM7, KCNJ2, PKIA, MSRA, TOP2A,
MSANTD2, PDE1A, AKAP12, CAPN6, FOXF1, SLC16A5, H2AX, NANOG, BUB1B, DNMT1, ASPM, LRIG1, VPS13A, ABL1, TMEM109, TIMP3, PCDH9, NSD2, TCF4, CADPS2, PJA2, ZWINT, PRUNE2, PRKDC, NEAT1,
MRPS14, ADAM9, CDS2, CYP2C9, TIMELESS, ACYP1, CBX1, KPNB1, P2RY14, TPD52, PLTP, MAGI2, MCM4, GINS1, NEK2, ARG2, TCERG1, RERE, POLD3, APOD, CNN3, DEPDC1, C2CD5, IGSF1

Decreased expression (250):
CSTA, AQP3, NVL, TXNDC9, S100A2, IFI44L, CXCL8, DEFB1, ISG15, SNHG32, IRF7, TFPI2, MX1, NEU1, RPS4Y1, COG7, IFIT1, SERPINB2, THBS1, PSAP, IFI6, VAMP8, IFI27, ISG20, TUBB2A,
KRT5, COL11A1, HERC6, DSP, CLEC2B, KDM5D, BIK, CYP4B1, SCGB1A1, PRAME, AMIGO2, EIF1AY, BTG1, TACSTD2, PYCARD, USP18, RSL1D1, CYB5A, YBX3, H2BC5, EIF5A, S100A8, LAMP3, CEMIP, BAG3,
BPHL, KRT7, THBS2, RGS10, LAMB3, NPIPB3, NR4A2, KRT81, IFI44, TBC1D8, PHLDA2, KLF6, OXA1L, IFIT3, IFIH1, OAS2, SP110, GPNMB, ALCAM, SDC1, IKBKE, RNF167, EVI2A, BASP1, KYNU,
CFB, ATF3, OAS1, SNAP25, NUPR1, INHBA, FOSB, HMOX1, SPINT1, THBD, PTGES, RUNX3, MLPH, HSPB1, BCL11A, STC1, LBH, LMCD1, WFDC2, SLC7A11, COCH, CCNB1IP1, CCL5, XPNPEP1, CST6,
HLA-DQA1, GRN, SEMA3C, UBAP2, KRT6A, TSC22D1, GRB7, SP100, ZNF652, TNFAIP3, MX2, GALNT14, AHNAK2, CALML5, LTB, CYB5R1, MVP, TPM2, NUAK1, IL1B, YPEL5, TRIM38, FOSL2, ZNF394, UBE2L6,
CCL20, BID, TUFT1, HSPA1A, CITED2, NXN, SLPI, CDKN1A, MMP10, GADD45A, GPR137B, GYPC, PDZK1IP1, MMP11, CRABP2, TBCC, CHAC1, ALDH3B1, RPP40, PPP1R15A, CST1, TNFSF10, LAPTM4B, IDO1, ADM,
POPDC3, SLC39A8, STX4, S100A9, SCEL, SH3YL1, LY96, RIPK4, HSPA2, FGFR1, CLCA2, SPR, EAF2, SLC29A3, TPP1, TRIM22, ARPC1B, CTSD, NNMT, SNAI2, GUCY2C, PSMB9, PLAU, APOC1, CD55,
SIK1, NDRG1, ESRP1, UCHL1, TGFBI, IL18, MAL, RIPK2, ACP5, CASP4, ERMP1, DNAJB1, EYA2, MXI1, SLC34A2, RGCC, SPART, RSAD2, CST7, PAPSS2, SPPL2B, IRF9, CTSA, C3, LTBR,
ANXA2P2, BIRC3, APEX1, LGALS9, DUSP10, KMO, IRAG2, BAX, SLC35A3, BPIFA1, RIGI, NAGK, RUNX1, SLC2A1, CHMP5, MMP7, FTH1, DDIT4, S100A14, DNAJC12, SLC15A2, FSCN1, MUC16, BAMBI, CRIP1,
SLC67A1, CNPY3, BST2, NDUFB5, MRPS12, S100A10, ASS1, FOXC1, SPON1, PUF60, SFRP4, MDH2, FBXO28, HOXC6, PAEP, GUSBP3, HSP90B2P, TRIB3, ANXA2, COXFA4L2, ETFB, H2AC6, RTP4, ATP6AP1, SERPINH1

Gene set: SPTLC3
serine palmitoyltransferase, long chain base subunit 3. The SPTLC3 gene encodes an isoform of the third subunit of serine palmitoyltransferase (SPT; EC 2.3.1.50), which catalyzes the rate-limiting step of the de novo synthesis of sphingolipids (Hornemann et al., 2006 [PubMed 17023427]). SPT contains 2 main subunits: the common SPTLC1 subunit (MIM 605712) and either SPTLC2 (MIM 605713) or its isoform SPTLC2L (SPTLC3), depending on the tissue in which biosynthesis occurs (Hornemann et al., 2006 [PubMed 17023427]). There are also 2 highly related isoforms of a third subunit, SSSPTA (MIM 613540) and SSSPTB (MIM 610412), that confer acyl-CoA preference of the SPT enzyme and are essential for maximal enzyme activity (Han et al., 2009 [PubMed 19416851]).[supplied by OMIM, Nov 2010] (NCBI Entrez Gene Database, 55304)
Link: https://ncbi.nlm.nih.gov/gene/55304
